Organism: Homo sapiens
Source: Enrichr library LINCS L1000 Chem Pert
Set type: genes differentially expressed after treatment with a drug or compound
Resource: https://clue.io/

Up-regulated or higher (19):
- CAP2 (cyclase associated actin cytoskeleton regulatory protein 2)
- CD81 (CD81 molecule)
- CD9 (CD9 molecule)
- CHL1 (cell adhesion molecule L1 like)
- CLU (clusterin)
- ESR1 (estrogen receptor 1)
- FN1 (fibronectin 1)
- IFI27 (interferon alpha inducible protein 27)
- KLRK1 (killer cell lectin like receptor K1)
- MATN2 (matrilin 2)
- MYRF (myelin regulatory factor)
- PEG3 (paternally expressed 3)
- PRAME (PRAME nuclear receptor transcriptional regulator)
- PRKAR2B (protein kinase cAMP-dependent type II regulatory subunit beta)
- SELENOP (selenoprotein P)
- SGCB (sarcoglycan beta)
- SRRM2 (serine/arginine repetitive matrix 2)
- TUBA1A (tubulin alpha 1a)
- VNN1 (vanin 1)

Down-regulated or lower (9):
MFAP5, PTGS2, CYP1B1, ALDH7A1, MDFIC, OLFM4, COL5A1, HSD17B6, SFRP4

Set: LJP005 BT20 3H-AKT-inhibitor-1-2-1.11
